Set: PIK3C2A
Species: Homo sapiens
Database: Harmonizome dataset LINCS L1000 CMAP CRISPR Knockout Consensus Signatures
Description: phosphatidylinositol-4-phosphate 3-kinase, catalytic subunit type 2 alpha. The protein encoded by this gene belongs to the phosphoinositide 3-kinase (PI3K) family. PI3-kinases play roles in signaling pathways involved in cell proliferation, oncogenic transformation, cell survival, cell migration, and intracellular protein trafficking. This protein contains a lipid kinase catalytic domain as well as a C-terminal C2 domain, a characteristic of class II PI3-kinases. C2 domains act as calcium-dependent phospholipid binding motifs that mediate translocation of proteins to membranes, and may also mediate protein-protein interactions. The PI3-kinase activity of this protein is not sensitive to nanomolar levels of the inhibitor wortmanin. This protein was shown to be able to be activated by insulin and may be involved in integrin-dependent signaling. [provided by RefSeq, Jul 2008] (NCBI Entrez Gene Database, 5286)
Link: https://ncbi.nlm.nih.gov/gene/5286
Set type: gene perturbation
Association: gene-gene associations by differential expression of gene A following perturbation of gene B
Measurement: gene expression by L1000 assay

Increased expression (248):
S100P, DHRS2, AGR2, GPRC5A, HSPA1A, TCTA, STK10, KRT19, HSPB8, MAGEA3, CEACAM6, EZR, MNAT1, DOCK9, AKAP12, FGFR3, BASP1, XIC, ATF3, AEBP1, RGS5, ANOS1, MAP7, TSPAN8, H2BC5,
FOSB, CDKN1A, SLC1A1, H1-2, HMGCS2, TSPAN13, PCSK6, PLPP1, KRT18, CCNA2, CHST15, RHOB, SLC19A2, BGN, ARHGAP29, VWF, HOPX, MSMB, ADIRF, KRT7, H2BC12, SLPI, VAMP8, H2AC6, SPARCL1,
SLC39A8, ANXA3, BCAS1, TNS3, H2AC8, ABCG1, KCNJ16, DMTF1, P4HA2, LOC105375355, KLF5, QPCT, LCN2, NUAK1, DNAJB6, MSLN, SERINC5, CCN2, GPX3, PCDH17, COBL, MLPH, RGS1, CYP4B1, BAG3,
BMP2, PSCA, SAT1, ASS1, MAGEA12, CLIC3, RFTN1, APBB2, TENT5A, ATP6V1G1, NID2, ERAP2, UST, TMEM100, SNAI2, RETREG2, EMP2, PXDC1, ATP6V1C1, APOLD1, KLF4, NMRK1, GATA6, SORD, MAFB,
SCNN1A, DYNLL1, GPNMB, AKAP9, PERP, THBS4, COL11A1, THBD, PALLD, FRY, ALCAM, DUSP5, CHAC1, ARG1, VNN1, MAGED2, PHLDA1, TACSTD2, KRT13, AQP3, STC1, MYOF, HSPA6, SLC38A2, SIK1,
ITM2C, GRN, RHOBTB3, LEF1, LIMCH1, ASCL1, SGK1, FXR1, PDGFC, INHBA, RRAGD, SDC4, SHROOM2, SYT17, SIM2, GAB2, ASAH1, STX7, RABGAP1L, KLK11, TSPAN1, HMGCS1, HOMER1, MTUS1, DNAJA3,
PRKCZ, ADCY9, SLC7A11, ZBED2, KAZN, NT5C2, RALBP1, CPB1, TNNT1, DAPK1, MID1, ARHGDIB, WARS1, PIR, EHD3, TM4SF1, MECOM, CACNA2D2, C3orf52, NPL, IRS2, POLDIP2, MAGEB2, SH3BP4, SLC31A2,
SYNE1, WASL, TNNC1, PPP1R3C, ADGRF5, WWC1, GSK3B, TMSB15A, IRS1, PAPSS2, BUD31, EGR2, MID1IP1, NDNF, EGR1, ANXA10, INSR, IFI27, KLHL24, RGS16, KLK10, HSD17B6, HGF, CYP2J2, C1QB,
AQP9, CYB5R1, ELMO1, S100A11, RAB9A, KCNK1, ZMAT3, CRISPLD2, BRINP3, ELL2, PIGP, NAGK, MACO1, RIN2, PTK6, IL6, KLF9, NPC1, PODXL, CCP110, AOPEP, ATG101, RETREG1, UPK1B, DNAJC1,
NR4A1, YIPF3, ZMIZ1, RAB11FIP1, CLDN1, CD163, C7, UTP14A, ATOX1, SPINT1, KCNJ15, ASAP2, ST3GAL5, EPHA2, CHIC2, BHLHE41, GPRC5C, FXYD3, CLDN7, ACOT13, C5AR1, SEPHS2, WWC2

Decreased expression (249):
TNC, RPS4Y1, SLC16A1, EIF1AY, CXCL14, SELENOP, ANPEP, SFRP1, HOXB2, ZFP36L2, ATP6V0E2, KDM5D, CDC20, SLC5A6, ASRGL1, TMEM158, GABRP, PUF60, SRC, RUBCNL, OLFM4, TGFBR3, CASP1, NCAPD3, IFITM1,
SLC47A1, PIGR, DPYD, POLE2, NPY, PCP4, CCNB2, BCL11A, PPP1R1A, HPRT1, MEN1, NETO2, ANP32E, MFAP5, MAP2K6, KCNN4, EMX2, ASPH, LSM5, LGALS1, LRIG1, SLC6A8, ENO2, CRABP1, HOXB6,
ADAM28, VTCN1, SELENBP1, PITX3, CDKN1B, NTS, DDX3Y, SEC23A, ACTB, AGPAT5, TARBP1, TUBB2A, ETFB, CDHR1, ITGA7, MMP12, CEACAM1, ACTG2, HOXB5, RANBP1, CASP2, CHKB, IFITM3, OXA1L, FASN,
CHI3L1, PRKAR2B, RAB4A, EMP3, MACROH2A2, ADIPOQ, EPHB3, DCUN1D4, CD200, ACAT1, LTB, DPP4, HBD, FCER1A, IGFBP5, PLOD2, TXNDC9, DDR2, S100B, BIRC5, PPP1CB, SNAP25, EFNA5, VCAN, HLA-F-AS1,
PTGER3, STMN2, RAPSN, MME, AK4, EFEMP1, PCLAF, CELP, CA14, RNH1, HNMT, FABP1, IMPA2, UBB, NME4, LTF, CDK2AP1, VIL1, LGALS13, LMNB2, TUBA1A, TRPS1, HMGB2, PDZRN3, PRDX2,
MDFIC, KCNMB1, DMTN, CALML4, RBM3, SORBS1, SUMO3, PLAGL1, TNFAIP8, SLC2A4RG, CHGB, KLF1, FGB, MPP1, ADORA2B, ESD, ATP2B4, APLP2, PTP4A3, DLGAP5, FBN2, ECI2, SNRNP40, GCA, LPAR6,
PCSK1N, TUBB3, H2AX, TPX2, SMTN, PRR7, NFIC, GLB1L2, NUCKS1, IFITM2, PCK1, RBM38, PRKRA, GRB7, RRM1, PDLIM4, LMNB1, APEX1, APOH, THOC7, TTC38, IGFBP6, CAMK2B, NES, PMEL,
NDRG2, BOP1, REG3A, RNPS1, AP1S2, AOC1, COMMD8, IVNS1ABP, AFP, RARRES1, THBS1, PRKDC, NPM3, GPA33, ALDH7A1, TRAF5, MEX3D, ABCB1, RRS1, EREG, CENPF, REC8, HSPB6, DPEP1, KRT2,
MED22, HOXB7, HSPB7, IDH2, SPINK2, PEG10, H1-0, ENPP2, HAUS4, LSM7, GLS, MSX1, MT1E, AZF1, NNAT, PLEKHB1, BLTP2, RNF43, PLS1, PPBP, OLA1, KRT14, DEFA6, SLC4A1, PSIP1,
CD36, FGG, LSM2, LST1, ZNF43, GAS1, CA11, ALB, NOX1, NEFH, CD320, PTPRO, CIDEC, ST6GAL1, CHRDL1, NSMAF, KDELR2, BSG, DNASE1L3, BTBD2, ASGR2, NCAPG2, LRRC8D, USP9Y
